Gene list: TAAR1 knockdown 96h HA1E
Species: Homo sapiens
Database: Enrichr library L1000 Kinase and GPCR Perturbations
Set type: genes differentially expressed after knockdown, knockout, mutation or overexpression of the named gene
Resource: https://clue.io/

Up-regulated or higher (300):
ABO, ADAM18, ADAM20, ADAM8, ADAP2, ADCYAP1R1, ADORA1, AFG2B, ANAPC10, ANGEL2, ARHGAP11A, ARHGAP26, ARL5A, ARMC7, ARPC5, ASNSD1, ASPHD1, AVPR2, BCL2, BRCA1, BTN2A2, C14orf93, C19orf73, CACNA1G, CADM3,
CALR, CARMIL1, CASP8AP2, CASS4, CATSPERB, CCDC25, CCDC30, CCL23, CCNT2, CCT6A, CCT7, CD53, CDC14A, CDH22, CDIP1, CDK5RAP1, CDKL3, CDKN2B, CEBPZ, CENPA, COASY, COG2, CRACDL, CRIP1, CRNKL1,
CRYZ, CST8, CSTF2T, CUX2, CUZD1, CWC25, CYLC1, DARS1, DBR1, DHRS12, DIMT1, DKC1, DKFZP434C153, DKFZP547G183, DNAJA4, DNAJC15, DNPH1, DPH5, DRICH1, DTNB, DYRK3, EDC3, EIF2B5, EIF2S1, EMSY,
ERBB3, ERC2-IT1, ESPN, ESRRB, ETAA1, ETV6, EXOSC4, FAM184A, FAM204A, FAM222B, FAM224A, FAM50B, FAM53C, FCER2, FFAR3, FHL3, FLJ20712, FLJ21369, FNDC8, FOXJ3, FSCN1, FTCD, GABRQ, GADD45GIP1, GART,
GCGR, GJA9, GLP1R, GLRX2, GNB1L, GOLGA2, GOLPH3L, GPBP1L1, GPR45, GPR75, GPX5, GTPBP1, H2AZ2, H2BC11, H2BC15, HARS2, HCG4, HCRTR1, HECW1, HES2, HESX1, HGC6.3, HGFAC, HLA-DOA, HLA-DRB6,
HNRNPA3P1, HOXB5, HOXB6, HPS5, HSD17B8, HSP90AA1, HSPA5, HTR4, IBTK, IER5, IFIT3, IGFBP3, IL1RAPL1, INPP5B, INTS9, IRS4, JMJD4, KANK1, KCNC3, KCNMA1, KIAA0586, KLF17P1, KLHL21, KLHL35, KMT2D,
L3MBTL1, LARP7, LAS1L, LCMT2, LINC00260, LINC00652, LINS1, LOC100499177, LOC441204, LOC57399, LOC730227, LPL, LRRC31, LY6G6E, LYPLA2P1, MAGEA6, MBD4, MC5R, MCF2, MFAP1, MINAR1, MLNR, MRM3, MRPS10, MTAP,
MTHFR, MUL1, MVP, MX2, MYH15, NAP1L4, NBR2, NKRF, NKTR, NLE1, NME7, NOL12, NOP14-AS1, NPR1, NRL, NUCLEOLIN, OBI1, ODR4, OPA1, OR1F2P, OR7C1, PAICS, PARP3, PCDHA10, PDCD2,
PEX16, PFDN6, PFKP, PHACTR1, PHKA1, PLAAT1, PLEKHO2, POLG, POLR2J4, PPAN, PPARD, PPP4R3B, PRKAA2, PRR34, PSG1, PSPN, PTBP2, PTCD3, PUS1, PVT1, QTRT1, RAB3GAP1, RALYL, RASSF1, RNF111,
RPL5, RPP30, RPS2P45, RRN3P1, RRS1, RTCA, RUFY3, S100B, SCAF11, SCAND2P, SCRN1, SDK2, SEC61A1, SFRP5, SHBG, SIRT5, SLC66A3, SMCHD1, SNX17, SORBS2, SPG11, SPHK2, SPTLC1, SPTLC2, SSUH2,
SSX5, STRN3, SUZ12, SYNJ1, SYNRG, SZRD1, TAF7L, TARBP1, TAS2R3, TAS2R9, TBC1D30, TBX1, TBX19, TBX6, TDRD1, TEFM, TFEB, THRA, TM2D1, TMED7, TMEM144, TMX1, TOX3, TPMT, TRBC2,
TRGV5, TSPY1, TTLL5, TXNRD3, UBE2D2, USP46, VIPAS39, WDR25, WDR43, WDR5B, WTAP, YIPF5, YY2, ZC3H3, ZC3H7A, ZCCHC4, ZFP69B, ZFY, ZNF200, ZNF224, ZNF234, ZNF335, ZNF440, ZNF45, ZNRD2

Down-regulated or lower (300):
TSC2 TOLLIP PLOD3 ACO2 FASLG PHF8 TAS2R4 CHPF CHST8 IL7 CA10 CHRNB3 PRR16 KCNMB2 CHRD TLN2 STK11 TPRA1 MMP25 EPPK1 SCN1B FA2H NEK1 PHF1 GLIPR1
SCGB2A1 MTFR1 SP2 OSBPL2 SYN3 LINC00312 NISCH PLEKHM2 CTAGE11P GNAI2 ALX4 MAGEL2 SLC9A2 LMTK2 HBD TRIM46 IQSEC2 FBLN1 TMEM127 C2CD5 GRM4 ATP9B OTOF CAPN10 RABEP2
WDFY3 GNG13 SMAD6 GABRG3 KLHL25 TCF3 HTR3B PCDHGA9 PRIM2 ACADVL TAF6L RPE65 SLC19A2 PAX3 CSK SH2B2 RAB6A EXD2 PKNOX2 APBA3 IDS MCM3 SETD3 DNM1 CTDP1
RAPGEF5 MARCHF1 MSH4 LAX1 THSD4 PBLD EVPL INTS3 FOXH1 KLHL22 ZBTB17 SUV39H2 ATP9A TRAIP FZD5 ORAI2 OSER1 CENPE ALG13 ALAS1 CHD4 LETM1 TSSC4 TAL1 ZNF212
CALCR MDM2 KIR3DL3 JHY RIT2 NUP160 SLC18A1 MTSS2 PTP4A1 GUSBP11 RBX1 KHNYN BMP4 BMP2K KIAA0513 NRF1 SCN2B DNAI4 DDX3X VSIG10 DMTN ZFAND3 UTP18 TMC7 DOHH
NPPA GTF2F1 LIM2 SLC13A4 TBX5 CATSPERG ZNF221 NRP2 CRH BCAS4 ANKH WWC3 TACR3 XAB2 WWP2 KRT32 C14orf132 NAT8 DPF1 CTF1 PPIC KIFC1 PCNA GPR63 IST1
ITGAE STX4 CSN1S1 FLRT1 TSC22D4 MEP1B HTR6 GCLM NSD3 PRRC2C AKAP11 CLSTN3 NMRK2 TLE1 RNFT2 GJA1 CIZ1 PACS2 ITGB5 SLC34A1 SEMA4G DAPK2 PRKRA SYNGR3 CRTC1
PTGDR GCAT MCPH1 DHX16 CLDN14 CASQ2 ACOT13 PER1 CTSD TUT4 CLCN5 CPNE7 PEA15 ZNF76 CBX5 CDK3 CLN3 PPME1 HLA-A PSMD11 PFKFB3 CD58 SNAI2 TMEM80 LDHAL6B
MC1R P2RY10 EPM2AIP1 NUDT13 PIDD1 AKAP7 ARHGEF16 IRGQ ARSB DIPK1A HIF3A SLC4A1 NHLH1 BTRC TAS2R8 TENT4A MTCL1 PGK2 KCNC4 DLEU1 WRN ATRX ASIC2 SPOCK3 DOLPP1
ZMIZ1 RGS14 IGLV6-57 THRB SYT1 SMPD3 MAGEA8 PTGER1 EEF1AKMT2 DRD1 CD40 B3GAT1 CTPS2 CDKN2A-AS1 MYO1D G6PC1 ACP5 HCFC1 PHAF1 EPB42 RPS6 PEG10 QRICH1 LRCH1 CNNM3
FBXO42 PEF1 CPA1 ANKRD2 DZIP3 YPEL1 H2AC4 KCTD7 CFAP410 SLC28A2 EPYC ADAM19 NMRK1 PHF20L1 CLCA2 KCNQ1DN LOC284244 HELLS SLC5A1 TBXAS1 ANKMY1 ATXN10 MMP24 MXD1 IGF1R
BCL9 SOX5 DHFR HGSNAT NUDT7 NEUROG3 ENG SYNGR1 DLG4 CPN1 GTSE1 PRKRIP1 BMP8B C6orf47 XCL1 TNPO2 AKR1C4 CYP4A22 KLF10 JPT2 COG4 FZD7 LENEP CDK13 LMCD1
